CPC006 HEPG2 6H-l-sulforophane-10.0
Homo sapiens, Enrichr library LINCS L1000 Chem Pert

Set type: genes differentially expressed after treatment with a drug or compound
Resource: https://clue.io/

Up-regulated or higher (56):
- AASS (aminoadipate-semialdehyde synthase)
- ABHD5 (abhydrolase domain containing 5, lysophosphatidic acid acyltransferase)
- ADRA1A (adrenoceptor alpha 1A)
- AK2 (adenylate kinase 2)
- ALX3 (ALX homeobox 3)
- API5 (apoptosis inhibitor 5)
- APOOL (apolipoprotein O like)
- AURKA (aurora kinase A)
- BNC2 (basonuclin zinc finger protein 2)
- CARMIL1 (capping protein regulator and myosin 1 linker 1)
- CASKIN2 (CASK interacting protein 2)
- CCL5 (C-C motif chemokine ligand 5)
- CIB2 (calcium and integrin binding family member 2)
- CLN5 (CLN5 lysosomal BMP synthase)
- DICER1 (dicer 1, ribonuclease III)
- DNAH3 (dynein axonemal heavy chain 3)
- DSC3 (desmocollin 3)
- EGFR (epidermal growth factor receptor)
- EGOT (eosinophil granule ontogeny transcript)
- EHMT1 (euchromatic histone lysine methyltransferase 1)
- ERGIC3 (ERGIC and golgi 3)
- ERLIN1 (ER lipid raft associated 1)
- FBXL6 (F-box and leucine rich repeat protein 6)
- G6PC2 (glucose-6-phosphatase catalytic subunit 2)
- GAPDH (glyceraldehyde-3-phosphate dehydrogenase)
- GAS2 (growth arrest specific 2)
- GP9 (glycoprotein IX platelet)
- HADHA (hydroxyacyl-CoA dehydrogenase trifunctional multienzyme complex subunit alpha)
- HEBP1 (heme binding protein 1)
- HEMK1 (HemK methyltransferase 1, mitochondrial release factors N(5)-glutamine)
- HLTF (helicase like transcription factor)
- HNRNPH2 (heterogeneous nuclear ribonucleoprotein H2)
- HSP90B1 (heat shock protein 90 beta family member 1)
- HSPH1 (heat shock protein family H (Hsp110) member 1)
- IGHM (immunoglobulin heavy constant mu)
- KCND3 (potassium voltage-gated channel subfamily D member 3)
- KIRREL1 (kirre like nephrin family adhesion molecule 1)
- LOC100170939
- LOXL1 (lysyl oxidase like 1)
- MELK (maternal embryonic leucine zipper kinase)
- METTL4 (methyltransferase 4, N6-adenosine)
- NOC2L (NOC2 like nucleolar associated transcriptional repressor)
- PHGDH (phosphoglycerate dehydrogenase)
- PRR5 (proline rich 5)
- PTK2B (protein tyrosine kinase 2 beta)
- REEP5 (receptor accessory protein 5)
- RITA1 (RBPJ interacting and tubulin associated 1)
- RPAP1 (RNA polymerase II associated protein 1)
- RREB1 (ras responsive element binding protein 1)
- SASH3 (SAM and SH3 domain containing 3)
- SH3BP5 (SH3 domain binding protein 5)
- SNHG20 (small nucleolar RNA host gene 20)
- SPR (sepiapterin reductase)
- SYNGR3 (synaptogyrin 3)
- UTP14A (UTP14A small subunit processome component)
- ZNF586 (zinc finger protein 586)

Down-regulated or lower (54):
PLP1, ZP2, ECEL1, ZZZ3, ITCH, ANAPC5, ZZEF1, EYA2, PLXNA1, KCND3, GABBR2, ETF1, LDHC, PPP2R5D, PDE4DIP, ADCK2, HESX1, ACTL7A, DDB1, AP2B1, DLGAP2, KRT10, TAF1D, ZKSCAN5, RFPL2,
GPLD1, IGFBP1, DHX38, ZNHIT1, ZYX, ZRSR2, ZSCAN12, ZSCAN16, RPL18, NRG1, CD8B, CDK1, CAPN9, CDK10, KNG1, CCDC92, PTPRF, LHCGR, HSPG2, PLXDC1, TM4SF1, INE1, GGCX, LRPAP1, IFNA2,
COPS7B, CACNB2, WWC2, IL6ST
